Organism: Homo sapiens
Source: Harmonizome dataset Carcinogenome Chemical Perturbation Carcinogenicity Signatures
Set type: small molecule perturbation
Association: gene-small molecule perturbation associations by differential expression of gene following small molecule perturbation
Measurement: gene expression by L1000 assay

Increased expression (27):
STK10, CSK, HERC6, ABCC5, PACSIN3, MLLT11, SKIC8, KIF14, CCP110, ICAM1, RXYLT1, KCNK1, MAP7, MICALL1, RPS6KA1, STIMATE, TBP, CCNF, RRS1, MCUR1, MBNL1, HOXA10, HEATR3, USP6NL, RAB31,
SKIC2, TSPAN6

Decreased expression (28):
CDC25B, CCNB2, UBE3C, LAP3, VAT1, LDHD, FGFR4, CCDC86, CASP7, CNDP2, WASHC4, CCNB1, HACD3, PSRC1, AZGP1, REEP5, PTPRK, SUPV3L1, EXT1, RSPH6A, LY6H, XDH, TOMM70, CD1B, APOL3,
GBP2, EDN1, NUSAP1

Gene list: CRCGN014_HEPG2_3H:K17
o,o-dimethyl s-[(4-oxo-1,2,3-benzotriazin-3(4h)-yl)methyl] dithiophosphate 21.2 um perturbation at 3 h in HEPG2 (Carcinogenome)
